# Hdgf2 Methyl-Binding Assist Nucleosomes GSE117155 2

Organism: Mus musculus
Source: Enrichr library RNAseq Automatic GEO Signatures Mouse
Set type: genes differentially expressed between conditions of a GEO RNA-seq study

Up-regulated or higher (250):
2610528J11Rik Abcc2 Acox1 Adam15 Adora2b Agpat3 Ajm1 Akr1c19 Ankrd33b Anks4b Apln Apoa1 Apoa4 Apob Apobr Apol7a Apom Aqp8 Arid3c Arl4d As3mt Atp6v0a1 Atp6v0d1 B4galnt2 Bace2
BC025446 Bcl11b Bcl6b Bco1 Bspry Cabp7 Card14 Ccdc198 Ccdc93 Cd82 Cemip Cer1 Cfc1 Cldn7 Clic6 Cltc Cmpk1 Cndp2 Col14a1 Col23a1 Col9a3 Cpxm2 Creb3l3 Ctsc Ctsd
Ctsh Ctsl Ctsz Cyp24a1 Cyp2b23 Cyria Cystm1 Dcbld1 Dok2 Dpf3 Dpp4 Dscam Eda Elf1 Elmo1 Enpp1 Eomes Epas1 Epha1 Eps8 Espn Etv4 Eva1a Exoc6 Fam110d
Fam89a Fgfr4 Foxa2 Foxj1 Foxl1 Foxq1 Fth1 G3bp2 Gaa Galk1 Gas6 Gask1b Gata4 Gba1 Gcsh Glul Gm5398 Gm9726 Golt1a Gpr157 Gsc Gstt3 Habp2 Hdc Hnf1b
Hnf4a Hoxa10 Hoxa11 Hsd17b2 Ifi27l2b Igfbp4 Il17rd Il22ra1 Irf6 Itm2b Kcne1 Kcnh1 Kdelr3 Kif12 Klb Klc4 Klhl2 Kpnb1 Krt23 Lad1 Ldlrap1 Lect2 Lgals2 Lgmn Lpar1
Man2b2 Me2 Mgat4b Mia2 Mien1 Mixl1 Mkrn2os Morf4l2 Mrpl10 Msgn1 Mtmr11 Mttp Myo1d Myo5b Myo6 Myo7a Nefh Neu1 Nherf1 Npl Nrg2 Nxf3 Pcbd1 Pde2a Pepf
Pik3r1 Pilrb1 Pilrb2 Pla2g12b Plbd1 Plekha6 Plk5 Pllp Pls1 Plxna2 Pmepa1 Pnpo Porcn Ppp1r21 Ppp2r2c Prdm6 Prob1 Prr5 Psors1c2 Ptch1 Ptgds Rab3il1 Rab5c Rbm47 Rbp1
Rcan1 Retreg1 Rhox5 RP23-253I14.4 Samd3 Sec24a Sema7a Serpina5 Sfrp5 Sh3d19 Shank3 Slc13a3 Slc13a4 Slc16a1 Slc16a11 Slc17a5 Slc23a1 Slc27a2 Slc2a2 Slc37a2 Slc38a3 Slc43a2 Slc44a3 Slc66a1 Slc7a7
Slc7a9 Slc9a6 Slco2a1 Smoc1 Soat2 Sord Sox7 Spns2 Spp2 Sprr2a2 Spta1 Sptssa Srgn Stard8 Stx3 Susd6 Syce1 Sycp3 Syne3 Synj1 Tcf23 Tcn2 Tdrd5 Tex264 Tfec
Tgfb1 Timd2 Tmem140 Tmem144 Tmprss2 Tnks Tpcn1 Trpm2 Ttr Txndc12 Ugt1a7c Ugt1a8 Ugt2b34 Uvrag Vil1 Wnt11 Xlr3a Xlr3b Xlr3c Xlr4a Xlr4b Xlr4c Xlr5a Zfp36l2 Zic3

Down-regulated or lower (250):
Sox12, Bphl, Elp2, Cnih4, Irx2, Hdgfl2, 9430015G10Rik, Lnpep, Schip1, Dusp1, Tcea1-ps1, CAAA01147332.1, Mtr, Pcca, Klc1, Fhl3, Rbfox2, Srpk2, Tsc22d1, Gipc1, Vps16, Flii, GM45233, Qki, 2610005L07Rik,
Tcf4, Spg11, Msn, Pla2g4b, Eml5, Calcoco2, Prune2, Gm6863, Cep72, Zfp217, Rdh5, Gm21811, Clcn1, Angel1, Celsr1, Btbd2, Mllt10, Ccdc88c, Tysnd1, Ctnnal1, Ahnak, Dse, Cep295, Sacs, Plac9,
Gls, Cacna1a, Sema3b, Tgfbi, Zfp536, Slc25a30, Parp3, Stmn3, Septin10, Jdp2, Usp49, Dis3l2, Epb41l1, Dync1li2, Smarcc1, Ddx39b, Pomgnt1, Rtkn2, Eri3, Rsrc1, Elmo2, Ift140, Prpf40b, Psmc3ip, Myo9a,
Lemd1, Gm12696, Xdh, Zfp46, Fam110b, Gprc5a, Mllt11, Mis12, Cnn3, Rfc4, Arvcf, Klf3, Tstd3, Elp1, Fam120c, Vegfc, Plagl1, Syne2, Zfta, Crabp1, Numbl, Trappc9, Plcb4, Ints10, Sfxn3,
Cep112, Flot2, Lrig1, Igsf9b, Ift172, Ccdc191, Ap1m1, Srrm4, Atp6-ps, Akap12, Dpp8, Hps1, Clip4, Cep250, Vim, Akap7, Gm14681, Usp20, Gm10557, Iqcb1, Cers4, Apba1, BC026585, Hhat, Tubgcp2,
Ppp6r2, Tnrc18, Hs6st1, Copz2, Sfn, Tek, Aarsd1, Hspb8, Rasa3, C1qc, Nim1k, Baz2b, Adam22, Rnft2, Rfx5, Scn8a, Nrp2, Ktn1, Inip, Slc25a23, Lamc2, Map2k6, Slc2a4, Zfp414, Psip1,
Ntrk3, Pold1, Gprasp1, Brinp3, Vps72, Gm20716, Rps6ka2, Slc44a2, Macroh2a1, Pkd1, Mss51, Dcaf17, Rbmxl1, Gli2, Dcp1b, Gpr19, Ssu72, Dennd1a, Tdp1, 0610030E20Rik, S1pr1, Sec31b, Mal, Nedd4, Phactr2,
Gm9800, Ift52, Dynlt1c, H2ax, Chchd1, Spice1, Gm13690, Notch1, Rnd1, Ankrd28, Fzd10, Uckl1, Zfp397, Dcaf7, Frmd6, Fsd1l, Gprasp2, Cpe, Gkap1, Bri3bp, Zbtb20, Bcam, Lonrf2, Nr4a1, Jrk,
Fam149b, Zgrf1, Macf1, Nherf2, Coasy, Pkd2, Guf1, Mthfd2, Mme, Ulbp1, Map1a, Bltp3a, Brme1, Rufy3, Tyro3, Ca13, Epha10, Tep1, Kcnj12, Zfp760, Zeb1, Ap3m2, Msh5, Ss18l1, Rimklb,
Lyrm9, Gm28437, Rccd1, Zfp14, Rragb, Ctnnd2, Eprs1, Foxk2, Marchf9, S100a11, Nasp, Lpl, Slc6a9, Pdzd2, Glis3, Cavin1, Arhgap39, Wdhd1, Zfp507, Wasf3, Gm44790, Lsm14b, Zfp811, Sorbs1, Elmod2

Study: GSE117155
